Gene set: BRD-K74710236_-666_PC3_6.0_h_10.0_um
Species: Homo sapiens
Database: Harmonizome dataset LINCS L1000 CMAP Signatures of Differentially Expressed Genes for Small Molecules
Set type: small molecule perturbation
Association: gene-small molecule associations by differential expression of gene following small molecule perturbation
Measurement: gene expression by L1000 assay

Increased expression (50):
- SLC2A1 (solute carrier family 2 member 1)
- DSP (desmoplakin)
- TNFSF10 (TNF superfamily member 10)
- EZR (ezrin)
- IFITM1 (interferon induced transmembrane protein 1)
- SLC7A11 (solute carrier family 7 member 11)
- ATF3 (activating transcription factor 3)
- EIF1AY (eukaryotic translation initiation factor 1A Y-linked)
- P4HA1 (prolyl 4-hydroxylase subunit alpha 1)
- NDRG1 (N-myc downstream regulated 1)
- PDGFA (platelet derived growth factor subunit A)
- PNMA2 (PNMA family member 2)
- PDLIM2 (PDZ and LIM domain 2)
- MTHFD2 (methylenetetrahydrofolate dehydrogenase (NADP+ dependent) 2, methenyltetrahydrofolate cyclohydrolase)
- 1060P11.3
- CDH11 (cadherin 11)
- PELI1 (pellino E3 ubiquitin protein ligase 1)
- CDK6 (cyclin dependent kinase 6)
- COL9A3 (collagen type IX alpha 3 chain)
- HMOX1 (heme oxygenase 1)
- COL3A1 (collagen type III alpha 1 chain)
- DDIT4 (DNA damage inducible transcript 4)
- RNMT (RNA guanine-7 methyltransferase)
- VGLL4 (vestigial like family member 4)
- CTH (cystathionine gamma-lyase)
- IFI27 (interferon alpha inducible protein 27)
- ABCC3 (ATP binding cassette subfamily C member 3)
- STC2 (stanniocalcin 2)
- MSX1 (msh homeobox 1)
- CLU (clusterin)
- JUNB (JunB proto-oncogene, AP-1 transcription factor subunit)
- RCAN1 (regulator of calcineurin 1)
- PHGDH (phosphoglycerate dehydrogenase)
- DDX3Y (DEAD-box helicase 3 Y-linked)
- BHLHE40 (basic helix-loop-helix family member e40)
- PTGDS (prostaglandin D2 synthase)
- RNASE4 (ribonuclease A family member 4)
- KDM3A (lysine demethylase 3A)
- RPS4Y1 (ribosomal protein S4 Y-linked 1)
- PPP1R15A (protein phosphatase 1 regulatory subunit 15A)
- IGFBP3 (insulin like growth factor binding protein 3)
- KRT17 (keratin 17)
- CDKN1A (cyclin dependent kinase inhibitor 1A)
- BNIP3L (BCL2 interacting protein 3 like)
- HILPDA (hypoxia inducible lipid droplet associated)
- EFNA1 (ephrin A1)
- S100A2 (S100 calcium binding protein A2)
- BNIP3 (BCL2 interacting protein 3)
- KRT10 (keratin 10)
- PSAT1 (phosphoserine aminotransferase 1)

Decreased expression (20):
ACTG2, ARMCX2, ATP6V1D, CD200, DPYSL3, G3BP1, HSPA8, IGF1, LXN, MBOAT7, NELL2, NIBAN1, PLN, PYCARD, RFC5, SCG5, SMC1A, SORL1, TARP, XIST
